Organism: Homo sapiens
Source: Harmonizome dataset LINCS L1000 CMAP Signatures of Differentially Expressed Genes for Small Molecules
Set type: small molecule perturbation
Association: gene-small molecule associations by differential expression of gene following small molecule perturbation
Measurement: gene expression by L1000 assay

Increased expression (35):
AKR1C2, ALDH1A2, ALDH2, ASRGL1, CA12, CCT2, CEMIP, CHST2, CPS1, CRABP2, CXCR4, CYP1B1, ENO1, FOLR1, GPER1, HEY1, HOOK2, IL1R1, IMPA2, KYNU, LTF, MPPED2, MSX1, NQO1, OLFML2A,
PITX1, SELENOP, SGK1, SST, TIMP3, TIPARP, UCP2, VAMP8, VIM, XIST

Decreased expression (46):
ADRB2, AKAP12, BACE2, BCHE, CCL5, CD200, CD24, CDC42EP3, CLIC5, COL14A1, CPB1, CRIM1, CST7, CTSW, CYTL1, DDX3Y, EIF1AY, ERAP2, FAS, FGFR2, GDF15, GNAI1, GREM1, GZMK, HSPA2,
IGFBP7, JADE2, KANK1, KCNMA1, KDM5D, MMP9, MRPS30, MTSS1, MYLK, NIBAN1, NT5E, PDLIM5, PTGER4, RGS1, RPS4Y1, SPP1, STK39, SULF1, TOB1, ZBTB16, ZNF281

Set: BRD-A60245366_AS-601245_SKBR3_3_h_0.04_um
